Organism: Homo sapiens
Source: Enrichr library LINCS L1000 Chem Pert
Set type: genes differentially expressed after treatment with a drug or compound
Resource: https://clue.io/

Up-regulated or higher (29):
AKR1C1, ANGEL2, APEH, APOBR, APOC4, APOE, ARHGAP25, ARTN, ASGR2, ATP5MG, ATP9B, BCLAF1, CBLB, CCDC33, CCND3, DNAL4, ERG, FGF12, FOXG1, GLP2R, GPR22, GRWD1, HCG4, HEMK1, NPEPL1,
RECK, REX1BD, SNHG20, UFM1

Down-regulated or lower (53):
L1CAM IPO7 IL16 ITGB5 IDUA ZNF10 TM4SF1 NOX4 COPZ1 ULK2 TAF4 HUS1 MVB12B HHLA1 COIL SYNRG ACAA2 COG2 KAZN TGM2 KRT16 STUB1 DPT BRD3OS MARS1
HAVCR1 QKI TERF2IP DDX28 GUCY1B2 ADGRE5 PTMA EAPP NRXN2 ECPAS C2CD2L TCP10L OLFML2B TBC1D1 BAG3 BICD2 MAPRE3 KCNK5 INHBE SLC27A3 RTN3 NPHP4 TFEB CAD SLC35F2
CALU DTNA NTRK2

Gene list: CPC002 VCAP 6H-rs 67506 hydrochloride-10.0
